Gene list: BRD-K97764662_3044_MCF7_24.0_h_10.0_um
Species: Homo sapiens
Database: Harmonizome dataset LINCS L1000 CMAP Signatures of Differentially Expressed Genes for Small Molecules
Set type: small molecule perturbation
Association: gene-small molecule associations by differential expression of gene following small molecule perturbation
Measurement: gene expression by L1000 assay

Increased expression (16):
1060P11.3, ALDOB, ALDOC, ANXA1, CD59, DDIT4, HMGCS1, NCAM1, NEAT1, QPCT, RRAGD, S100A12, TF, TPM4, WIPI1, WLS

Decreased expression (10):
TOP2A, DLGAP5, NR2F2, ODC1, KIF14, GRWD1, KIF2C, BIRC5, CA12, CCNB2
